Organism: Homo sapiens
Source: Enrichr library RNAseq Automatic GEO Signatures Human
Set type: genes differentially expressed between conditions of a GEO RNA-seq study

Up-regulated or higher (250):
ABCB10 ABHD17C ACOT4 ADIRF ADORA2B AGL AL513523.1 AL513523.2 ALDOC AMOT ANAPC16 ANK3 ANKRD37 ANO9 AP1S2 AP3S1 ARHGAP18 ARLN ASPSCR1 ATG16L2 ATP6V1C2 AZGP1 B3GNT2 B3GNT3 B4GALNT3
B4GALNT4 BLOC1S2 BORCS7 BRK1 BSPRY CAMK2N1 CARMIL1 CCDC186 CCND2 CCNG2 CD164 CD8B CDH1 CDH3 CDS1 CEP112 CETN3 CHADL CHCHD1 CLDN7 CLDN9 CLIC5 CLMB CLRN3 CMTM4
COMMD6 COX16 COX7A2 COX7C CPXM1 CRB3 CTHRC1 DBH DBNDD2 DDIT4 DENND1C DEPDC7 DHFRP1 DHX32 DIAPH2 DKK4 DLC1 DNAJC25-GNG10 DYSF EBPL EFNA1 EFNA3 EGR3 EMID1 ENAH
ENO1P1 ENTPD8 ENTREP2 EPCAM ERBB3 ESPN ESRP1 F11R F2RL1 FAM156B FAM89A FBXL16 FBXO2 FBXO4 FGD5 GALNT12 GCA GNG10 GNG4 GRB7 GSN GSTO1 H1-10 H6PD HES2
HINT3 HLA-B HLA-F HMGB2 HOOK1 HSD17B11 HSH2D HSPE1-MOB4 ICA1 IL20RA INHBB IRF6 ISY1-RAB43 ITGB6 KCNH2 KDF1 KIAA0040 KLHDC1 KLHL36 KRT15 KRT8P11 LAMA3 LARGE2 LINC03040 LLGL2
MAB21L4 MAL2 MAP7 MAPK13 MARCHF9 MARVELD1 MARVELD3 MAT1A MDK MOCOS MTARC2 MTND2P28 MTRNR2L10 MUC21 MYO15B NDFIP2 NOS2 NOTUM NUDT12 ORAI3 P3H3 PALD1 PCGF5 PCMTD2 PGGT1B
PIGZ PJA2 PLGRKT POLI POLR1D PPIP5K2 PPP1R14C PRDX3 PROS1 PRSS36 PRSS56 PTK7 PTPRG RAB11FIP4 RAD51AP1 RASSF3 RCN2 REEP5 RETREG1 RGL3 RNF11 RNF141 RNF157 RP11-408P14.1 RP11-49K24.6
RP11-570J4.1 RP11-572P18.1 RP4-539M6.19 RP4-583P15.14 RPA3 RPL13AP5 RPL22L1 RPL23A RPL31 RPL34 RPL39 RPS12 RPS21 RPS23 RPS27A S100A13 S100A14 S100A6 SATB2 SCAMP1 SCOC SEL1L3 SEMA6B SIGIRR SLC16A10
SLC22A3 SLC25A46 SLC39A10 SLC39A8 SLC44A1 SLC5A1 SLCO2B1 SMAD6 SMN2 SNRPE SNTB1 SNX10 SOAT2 SPINT2 SULT2B1 SYNE4 SYTL1 TBC1D30 TC2N TENT5C TGFBR1 TM4SF5 TMC4 TMC5 TMED7
TMEM258 TMEM52B TNFRSF18 TNFSF15 TPBGL TRAF5 TRDC TRPC1 TRUB1 TSPAN1 TSPAN15 TTC33 TVP23B TXNRD3 UBE2D1 ULK2 USH1C UTRN VWA1 WDR36 WFDC2 WFDC3 WNT5B ZG16B ZNF511-PRAP1

Down-regulated or lower (250):
ARHGAP32, PLK2, C2CD3, PRR20D, GATAD2A, B3GALT5, ATP6V0C, ERF, CCBE1, PKP2, ZFP30, POM121B, PRR9, ABCB8, ASB6, RP11-47I22.4, ABC13-47488600E17.1, MTMR2, CAVIN2, PCLO, CD24, PRR20A, EPHA4, ZNF274, GOSR2,
BICRA, SYT1, SEC61A2, SAMD9, ZYX, CH17-64J14.4, DPF1, LYPD5, HNRNPUL1, MAOA, STUB1, FLNA, CTC-471F3.5, CNN2, ZNF473, LRRC37A7P, SRP9P1, DHRS2, H2BC12L, HOXC8, NPM1P38, TDG, FAM13B, ZNF20, MYEOV,
PAF1, KCNN4, GEMIN5, POLR2J3, GLDC, HOXB4, MAGEC1, CNTNAP3B, HSD17B2, HOXC5, TTC1, CNTNAP3P2, DDX20, PRR20E, POLR1G, KRTAP2-3, TEX15, RASGRP1, MYCT1, AC025335.1, LRRFIP1P1, DUSP14, TEAD4, IRGQ, TLL2,
THBS1, LSG1, RPL39L, PQBP1, GBX2, CREB3, GABRA3, EIF2B2, RUMY3, DNAJB6, ZEB1, PAK4, WDR1, UBAP2, INKA2, PSMD8, SRA1, CRMP1, ODF2, AL450992.6, UBALD1, EPHB3, FBL, RPL12P38, RRBP1,
PRR20B, CCER2, AKT1S1, ZNF404, ZNF221, TPM1, NOPCHAP1, RBM48, GORASP2, ZC3HAV1, MCAM, RP11-449H3.3, MYADM, RASGRP3, ZNF530, CAVIN1, NOMO3, TAF3, AP5Z1, SLC16A6, HOXB5, SYDE1, SERPINH1, PGD, PYURF,
NR2F1, RNASEK, ZC4H2, CFAP54, ZNF787, GOT2, ZNF480, NAPA, SRFBP1, C13orf42, PSTPIP1, SBDSP1, SUPT5H, NBPF6, CADM4, ZSWIM9, ZNF878, POLR2A, RORB, RRS1, SPTAN1, SYMPK, ACOT7, UTP20, ABCC9,
TRIM11, LINC02693, VSTM1, TOX4, DLGAP4, TRAF6, GPC4, ZNF283, TENM3, FCGBP, LSAMP, OTOP2, YIF1B, PCDHGB2, CA5BP1, CTD-2554C21.1, TCEA1P2, NOMO1, XTBD1, AMOTL1, NGFR, VAT1L, ELMO2, ZNF780A, OR7E19P,
ZNF844, EIF5AL1, PSMC1P1, MAGEB2, NFKBIB, GPR137, CDRT4, NSFL1C, CHCHD3, POLR2J4, SUPT4H1, AC073065.3, SMN1, EMC6, DCT, NRP1, HBA1, OGDH, AC006538.4, TBX3, THOC3, RP11-12A20.4, NUDC, AC096949.1, SLC7A5P2,
RYR2, SLC4A2, ZNF544, PALM3, UCP3, ZFHX3, EPHA2, FRRS1L, ERVK3-1, LMAN2, RP11-383G6.4, TIMM50, RP11-216M21.4, HLA-DQA1, AP3B2, PIK3R1, UBAP2L, RBM22, U2AF1, CTSC, RP11-665C16.9, ZNF45, RPS26, GLUL, SUPT6H,
RP11-385D13.1, ZNF3, ISL1, FSIP2, TNFRSF12A, ALPL, AXL, USB1, AC000095.12, TM4SF1, CLPTM1, ZNF587B, HSPA9, CAV1, RPL12P14, SF3B4, HM13, C1QTNF9, GATA3, PRR20C, PSMC4, STX18, PRMT1, CYP2S1, MIPOL1

Set: Cystathionine-Β-Synthase Promotes Colon Carcinogenesis GSE91000 1
Study: GSE91000
